CPC013 PC3 6H-BRD-K86761848-10.0
Homo sapiens, Enrichr library LINCS L1000 Chem Pert

Set type: genes differentially expressed after treatment with a drug or compound
Resource: https://clue.io/

Up-regulated or higher (65):
- ADAMTS8 (ADAM metallopeptidase with thrombospondin type 1 motif 8)
- ADCY2 (adenylate cyclase 2)
- ADH5 (alcohol dehydrogenase 5 (class III), chi polypeptide)
- ANP32A (acidic nuclear phosphoprotein 32 family member A)
- AP2S1 (adaptor related protein complex 2 subunit sigma 1)
- ASAP2 (ArfGAP with SH3 domain, ankyrin repeat and PH domain 2)
- ASB4 (ankyrin repeat and SOCS box containing 4)
- ASPH (aspartate beta-hydroxylase)
- ASRGL1 (asparaginase and isoaspartyl peptidase 1)
- ASS1 (argininosuccinate synthase 1)
- ATP1A1 (ATPase Na+/K+ transporting subunit alpha 1)
- BEX4 (brain expressed X-linked 4)
- C2CD5 (C2 calcium dependent domain containing 5)
- C5 (complement C5)
- CBLL1 (Cbl proto-oncogene like 1)
- CCL25 (C-C motif chemokine ligand 25)
- CCND1 (cyclin D1)
- CDH3 (cadherin 3)
- CEP76 (centrosomal protein 76)
- CNMD (chondromodulin)
- COA1 (cytochrome c oxidase assembly factor 1)
- CPA4 (carboxypeptidase A4)
- CPED1 (cadherin like and PC-esterase domain containing 1)
- CRY2 (cryptochrome circadian regulator 2)
- CUL4B (cullin 4B)
- CUL5 (cullin 5)
- CYP2W1 (cytochrome P450 family 2 subfamily W member 1)
- DCAF10 (DDB1 and CUL4 associated factor 10)
- DICER1 (dicer 1, ribonuclease III)
- DNAH9 (dynein axonemal heavy chain 9)
- DRD2 (dopamine receptor D2)
- DTL (denticleless E3 ubiquitin protein ligase adapter)
- ELAVL1 (ELAV like RNA binding protein 1)
- ENTREP3 (endosomal transmembrane epsin interactor 3)
- ERG (ETS transcription factor ERG)
- ERLIN1 (ER lipid raft associated 1)
- FAM149B1 (family with sequence similarity 149 member B1)
- FBXO9 (F-box protein 9)
- GRID2 (glutamate ionotropic receptor delta type subunit 2)
- GRIK1 (glutamate ionotropic receptor kainate type subunit 1)
- GYS1 (glycogen synthase 1)
- H2BC8 (H2B clustered histone 8)
- HAVCR1 (hepatitis A virus cellular receptor 1)
- KCNN4 (potassium calcium-activated channel subfamily N member 4)
- LRPAP1 (LDL receptor related protein associated protein 1)
- MAIP1 (matrix AAA peptidase interacting protein 1)
- MEAK7 (MTOR associated protein MEAK7)
- MGRN1 (mahogunin ring finger 1)
- MNAT1 (MNAT1 component of CDK activating kinase)
- MSX1 (msh homeobox 1)
- MVB12B (multivesicular body subunit 12B)
- NOS3 (nitric oxide synthase 3)
- NPRL3 (NPR3 like, GATOR1 complex subunit)
- NRG1 (neuregulin 1)
- PCDH7 (protocadherin 7)
- PHKB (phosphorylase kinase regulatory subunit beta)
- PPP1R14B (protein phosphatase 1 regulatory inhibitor subunit 14B)
- RAB11B (RAB11B, member RAS oncogene family)
- S100A13 (S100 calcium binding protein A13)
- SLC27A3 (solute carrier family 27 member 3)
- SNCA (synuclein alpha)
- TRIM13 (tripartite motif containing 13)
- UBE2C (ubiquitin conjugating enzyme E2 C)
- UBQLN2 (ubiquilin 2)
- ZNF33B (zinc finger protein 33B)

Down-regulated or lower (25):
- DCAF6 (DDB1 and CUL4 associated factor 6)
- FN1 (fibronectin 1)
- ICAM1 (intercellular adhesion molecule 1)
- ABCA5 (ATP binding cassette subfamily A member 5)
- CAPRIN2 (caprin family member 2)
- ATXN7L1 (ataxin 7 like 1)
- MBD3 (methyl-CpG binding domain protein 3)
- DPY19L2P2 (DPY19L2 pseudogene 2)
- ETHE1 (ETHE1 persulfide dioxygenase)
- CEACAM3 (CEA cell adhesion molecule 3)
- HBB (hemoglobin subunit beta)
- CD63 (CD63 molecule)
- EIF5A (eukaryotic translation initiation factor 5A)
- HSPH1 (heat shock protein family H (Hsp110) member 1)
- CCND3 (cyclin D3)
- CHRNA3 (cholinergic receptor nicotinic alpha 3 subunit)
- CIB2 (calcium and integrin binding family member 2)
- ARHGAP33 (Rho GTPase activating protein 33)
- SEC22B (SEC22 homolog B, vesicle trafficking protein)
- DCAF7 (DDB1 and CUL4 associated factor 7)
- FUT9 (fucosyltransferase 9)
- DNPH1 (2'-deoxynucleoside 5'-phosphate N-hydrolase 1)
- MELK (maternal embryonic leucine zipper kinase)
- CLEC7A (C-type lectin domain containing 7A)
- ACTC1 (actin alpha cardiac muscle 1)
